Isotretinoin-500 uM in DMSO-Rat-Primary rat hepatocytes-0.67d
Rattus norvegicus, Enrichr library DrugMatrix

Set type: genes differentially expressed in rat or human cells and tissues after a compound
Resource: https://ntp.niehs.nih.gov/drugmatrix/

Up-regulated or higher (318):
Acsl1, Snx3, Itih4, Pigr, Hspa5, Gsr, Psmc1, Snx2, Hspa8, Map2k1, Gstp1, Hnrnpf, Pitrm1, Ngdn, Rnf130, Chordc1, Nme1, Mrpl16, Rpsa, Ppp1r15a, Abcc2, Sorbs2, Arl6ip5, Ran, Yipf5,
Cacybp, Mogs, Cdh1, Ubqln1, Clta, Creld2, Chmp5, Armcx3, Vmp1, Psmd13, Naxd, Rpl23, Manf, RGD1563521, Ldhal1, Itgb1, Rps19, Tmem39a, Nlgn2, Cnppd1, Mtus1, Chchd3, Lypla2, Tsen34, Zfp598,
Gnai3, Pdia4, Plk2, Rpl12, Golga7, Akt2, Emc10, Casp4, Pten, Rbm10, Plpp5, Lrrc42, Psmd5, Anp32a, Baz1b, Tacr1, Reep6, Abcf2, Smim14, Ifrd1, Msmo1, Glod5, Nek9, Serpina3c, Serp1,
Ptpn11, Sf3b2, Phb2, Tmed2, Ttn, Serpina3n, Mrps23, Npm1, Manba, Prdx1, Zfp330, P4hb, Lamp2, Adora3, Acads, Tatdn2, Rab5if, Ybx3, Pkp2, Commd6, Bzw1, Akr1c14, Uso1, Vkorc1, Lrrfip1,
Tfg, Nupr1, Asns, Kdelr1, Tm9sf2, Usp5, Etf1, Hbs1l, Ssr1, Atp5mc3, Eif4e2, Dynll2, Ammecr1l, Tpm4, Mrpl9, Syvn1, Herpud1, Psmb7, Atp6v0b, Kansl1l, C9, Copg1, Arpin, Skic8, Skap2,
Hmox1, Nsun2, Pelo, Cog3, Selenof, Pgrmc1, Osgin1, Gpat4, Ddx1, Iars1, Pmvk, Slc2a2, Psma1, Gclm, Gtpbp2, Vps11, Actl6a, Litaf, Acy1, Mrpl53, Tmem256, Ahcy, Pgap6, Canx, Dctn5,
Gsta2, Tpt1, Gfer, Rnh1, Gpbp1, Fat1, Tardbp, Gspt1, Ywhah, Rab21, Gsta3, Cops2, Stbd1, Apoa2, Rbis, Arl8b, Rnf10, Rhoa, Hmgn1, Micos10, Rpl39, Tubb5, Selenop, Adprs, Afg3l2,
Nploc4, Taldo1, Eef1b2, Timm10, Ppp1cb, Cdkn1a, Spcs3, Myadm, Ccdc51, Prph, Bag3, Hspe1, Cops4, Timm13, Akr7a3, Psma5, Dohh, Slc35f5, Mgat3, HIAT1, Tmem222, Park7, Azi2, Rpl10, Prkci,
Tbca, Pecr, Rps6, Wdr83os, Akr1b15, Ppm1b, Tram1, Rfwd3, Dram2, Sec22b, Dusp22, Tfam, Ccdc47, Sertad1, Erlin1, Rpl10a, Smad5, Fkbp11, Prps1, Rsad2, Tubb4b, Cnot7, Pacc1, Bud31, Apoa1,
Adtrp, Ldha, Hikeshi, Srsf5, Slc27a2, Cdk11bl1, Copb2, Gadd45a, Cth, Akr1a1, Pnpla2, A2m, S100a10, Fbxw11, Bysl, Popdc2, Ssr2, Ubl3, Cyp3a23-3a1, Pabir1, Sdcbp, Zfand6, Srxn1, Hadhb, Ssr3,
Rbbp7, Vdac2, Apoe, Mrto4, Kcna2, Spp2, Fth1, Dnajc3, Ctsf, Pon1, Slc3a2, Scamp2, Nr0b2, Ugdh, Gars1, Banf1, Scamp4, Mrpl41, Stk38, Hmga2, Ube2j1, Yars1, Hspb8, Sdhb, Wars1,
Tm4sf4, Rps15, Cul3, Mapk6, Ccng1, Gdi2, Sdf2l1, Ptgr1, Nup93, Rrp7a, Psme4, C13h1orf115, Oser1, Tpp1, Pccb, Sars1, Arf4, Myh9, Psme3, Chst10, Slc48a1, Glmp, Pcbp1, Osbp, Ctsl,
Slc40a1, Minpp1, Plbd2, Sec23b, Sypl1, Fetub, Trappc13, Dgat2, Ak3, Pdcd6, Trappc10, Dnajb9, Ube2j2, Apoc1, Rps11, Copa, Rps8, Stap2

Down-regulated or lower (282):
Acaa2 Acadl Acta1 Acta2 Adam15 Adss2 Agrn Ajuba Alad Alb Aldh3a2 Anapc5 Apcs Aplf Apoa5 Arhgef7 Armc10 Atp5f1c Atp5mc2 Atp5pb Atp5po Atp6ap2 Avpr1a Azgp1 Babam1
Bex3 Bms1 Bsg Btf3 Btg2 C1h11orf98 C1qbp C2 C5h1orf174 Ca3 Calm2 Cavin3 Ccl2 Ccnl1 Ccz1 Cd14 Cd276 Cd2ap Cd302 Cd63 Cdc42 Cdc50a Cdh17 Cdv3l1 Cfl1
Churc1 Cib1 Cideb Cisd1 Cisd3 Clcc1 Clk2 Clu Cnp Col18a1 Comt Comtd1 Cops9 Copz1 Cox5a Cpb2 Cr1l Cuta Cxcl9 Cyp1a1 Cyp2c11 Cyp2c22 Cyp51 Dalrd3 Ddi2
Ddx50 Ddx6 Dek Depp1 Dhrs1 Dio3 Dnajc15 Dpm2 Dsp Dus1l Dync1i2 Dynll1 Ebpl Egln1 Enpp3 Ephx2 Erp29 Esam Fam111a Fcgrt Flna Fmo5 Fnbp4 Furin Gadd45gip1
Galnt2 Gbe1 Gc Gnb1 Gpnmb Grhpr Grk2 Gstm1 Guk1 Gusb Havcr1 Hdhd5 Hp Hprt1 Hrg Il15 Ilk Immt Itih3 Itm2c Itpa Jtb Kcnj8 Kdelr2 Lage3
Lamp1 Larp7 Lcn2 Lgals3bp LOC120101643 Lrpap1 Lurap1l Macroh2a1 Mast4 Mat2b Mdh2 Mgmt Mmp14 Mrfap1 Mrpl17 Mrps24 Mrps5 Mtarc2 Mterf4 Naxe Ndufa3 Ndufa5 Ndufaf8 Ndufb11 Ndufb7
Ndufb8 Nedd4 Nedd8 Net1 Nfe2l2 Nipsnap1 Nme2 Nme3 Npc2 Nsa2 Nsdhl Nup37 Orm1 Ostf1 Parp2 Pawr Pdcd6ip Pdlim1 Pdrg1 Pfdn5 Pgam1 Pgap2 Pgk1 Pgm2l1 Plaat3
Pnrc1 Pole4 Polr1h Polr2g Ppfibp1 Ppp1r14a Pqbp1 Prdx2 Prelid1 Prkd2 Prr13 Psma6 Psmb3 Psmb9 Psme1 Psme2 Pts Puf60 Rack1 Rbp1 RGD1564906 RGD1565157 Rheb Rhoc Rnaset2
Rnf19a Rnls Rpl21 Rpl29 Rpl32 Rpl6 Rps10 Rps17 Rps3a Rras S100a16 Sae1 Sdhd Sec11a Selenoh Serpina10 Serpinb9 Serping1 Sft2d2 Sh3bgr Slc22a1 Slc22a18 Slc25a3 Slc31a2 Slc39a4
Smpd1 Snrpel1 Snw1 Snx5 Sod1 Sptbn1 Srsf11 Stmp1 Stx4 Sub1 Dst Sumo3 Swi5 Tagln Tagln2 Tars1 Tceal9 Tes Tgm2 Thoc5 Timm23 Tln1 Tmem128 Tmem223 Tmem254
Tmem43 Tmem50a Tmod3 Tpd52l2 Tprg1l Trak2 Tsc22d1 Tsku Ttc13 Ttc19 Tulp3 Txn1 Ube2g2 Ube2r2 Ufsp2 UGT1A6 Uqcrc2 Uqcrh Urah Urod Usp18 Vdac3 Vps25 Vps9d1 Vtn
Wdr1 Wdr13 Wfdc2 Wsb2 Xpo1 Yrdc Zfp36l1
